altizide-2527
Homo sapiens, Harmonizome dataset CMAP Signatures of Differentially Expressed Genes for Small Molecules

Set type: small molecule perturbation
Association: gene-small molecule associations by differential expression of gene following small molecule perturbation
Measurement: gene expression by microarray

Increased expression (100):
- ABCC2 (ATP binding cassette subfamily C member 2)
- ACTA1 (actin alpha 1, skeletal muscle)
- AGGF1 (angiogenic factor with G-patch and FHA domains 1)
- ANO2 (anoctamin 2)
- ARHGEF10 (Rho guanine nucleotide exchange factor 10)
- BAAT (bile acid-CoA:amino acid N-acyltransferase)
- CALB2 (calbindin 2)
- CALD1 (caldesmon 1)
- CASP10 (caspase 10)
- CCDC198 (coiled-coil domain containing 198)
- CCL13 (C-C motif chemokine ligand 13)
- CCL22 (C-C motif chemokine ligand 22)
- CD3D (CD3 delta subunit of T-cell receptor complex)
- CD7 (CD7 molecule)
- CDC14A (cell division cycle 14A)
- CHRNE (cholinergic receptor nicotinic epsilon subunit)
- CHST5 (carbohydrate sulfotransferase 5)
- CLCA2 (chloride channel accessory 2)
- CRTC1 (CREB regulated transcription coactivator 1)
- CSF2 (colony stimulating factor 2)
- CYP4F8 (cytochrome P450 family 4 subfamily F member 8)
- DGKE (diacylglycerol kinase epsilon)
- DPT (dermatopontin)
- DZIP3 (DAZ interacting zinc finger protein 3)
- EFNB3 (ephrin B3)
- EMC3 (ER membrane protein complex subunit 3)
- FAM215A (family with sequence similarity 215 member A)
- FDPS (farnesyl diphosphate synthase)
- FGFR3 (fibroblast growth factor receptor 3)
- FUT5 (fucosyltransferase 5)
- GGA1 (golgi associated, gamma adaptin ear containing, ARF binding protein 1)
- GLS2 (glutaminase 2)
- GPR107 (G protein-coupled receptor 107)
- H1-5 (H1.5 linker histone, cluster member)
- HCFC1 (host cell factor C1)
- HCRTR2 (hypocretin receptor 2)
- HLA-DRB4 (major histocompatibility complex, class II, DR beta 4)
- HOXC5 (homeobox C5)
- IFNA4 (interferon alpha 4)
- IGF2-AS (IGF2 antisense RNA)
- KERA (keratocan)
- KIF25 (kinesin family member 25)
- KLKB1 (kallikrein B1)
- KRT31 (keratin 31)
- KRT86 (keratin 86)
- LAMA4 (laminin subunit alpha 4)
- LAMB4 (laminin subunit beta 4)
- LENEP (lens epithelial protein)
- LMF1 (lipase maturation factor 1)
- LRRC49 (leucine rich repeat containing 49)
- LTA (lymphotoxin alpha)
- LTBP2 (latent transforming growth factor beta binding protein 2)
- LY6G5C (lymphocyte antigen 6 family member G5C)
- LY6G6C (lymphocyte antigen 6 family member G6C)
- MAF (MAF bZIP transcription factor)
- MGAT4C (MGAT4 family member C)
- MXD4 (MAX dimerization protein 4)
- MYH11 (myosin heavy chain 11)
- NIPAL2 (NIPA like domain containing 2)
- NMT2 (N-myristoyltransferase 2)
- NUDT18 (nudix hydrolase 18)
- OAS3 (2'-5'-oligoadenylate synthetase 3)
- OR10C1 (olfactory receptor family 10 subfamily C member 1)
- OR10H3 (olfactory receptor family 10 subfamily H member 3)
- OR12D3 (olfactory receptor family 12 subfamily D member 3)
- PAFAH2 (platelet activating factor acetylhydrolase 2)
- PEAK1 (pseudopodium enriched atypical kinase 1)
- PHYHIP (phytanoyl-CoA 2-hydroxylase interacting protein)
- PIK3R4 (phosphoinositide-3-kinase regulatory subunit 4)
- PLK2 (polo like kinase 2)
- PLSCR3 (phospholipid scramblase 3)
- PROX1 (prospero homeobox 1)
- PRSS23 (serine protease 23)
- RARA (retinoic acid receptor alpha)
- RDH5 (retinol dehydrogenase 5)
- RHOD (ras homolog family member D)
- ROBO4 (roundabout guidance receptor 4)
- RPS4Y1 (ribosomal protein S4 Y-linked 1)
- RTEL1 (regulator of telomere elongation helicase 1)
- RUFY3 (RUN and FYVE domain containing 3)
- RUNX1 (RUNX family transcription factor 1)
- SCN11A (sodium voltage-gated channel alpha subunit 11)
- SEMG1 (semenogelin 1)
- SEZ6L (seizure related 6 homolog like)
- SIGLEC7 (sialic acid binding Ig like lectin 7)
- SIX2 (SIX homeobox 2)
- SLC22A14 (solute carrier family 22 member 14)
- SLCO1B1 (solute carrier organic anion transporter family member 1B1)
- SMAD3 (SMAD family member 3)
- SNAPC2 (small nuclear RNA activating complex polypeptide 2)
- SOX4 (SRY-box transcription factor 4)
- TNFRSF12A (TNF receptor superfamily member 12A)
- TRD (T cell receptor delta locus)
- TRIM2 (tripartite motif containing 2)
- UTP14A (UTP14A small subunit processome component)
- VCX2 (variable charge X-linked 2)
- VPS50 (VPS50 subunit of EARP/GARPII complex)
- WNT3 (Wnt family member 3)
- ZFTRAF1 (zinc finger TRAF-type and ring finger containing 1)
- ZZEF1 (zinc finger ZZ-type and EF-hand domain containing 1)

Decreased expression (96):
ACADS, ADAM15, AGPS, ANKFY1, AP4M1, APOL6, ARRB1, ASB7, AXIN1, BMAL2, BRIP1, CCS, CCT6B, CD101, CDK20, CHML, CHRNA10, DHRS11, DNMT3B, ERCC4, F8, FAM222B, FHIT, FLT4, FOXN2,
GMEB1, GTF2I, H2BC10, H3C2, HAUS6, HCAR3, HDHD3, HIVEP3, HPSE, HSPA1L, IFT81, IKZF5, IPO8, KCNN4, KRI1, KRT81, LMAN1, LONRF3, LSP1, LTC4S, MBTD1, MCOLN1, MEGF8, MINDY2, MOCS3,
MTHFD2L, NDE1, NEIL3, NPIPB3, NUDT2, PLS1, POLH, PPDPF, PUS7L, RAB3A, RELB, RHBDF2, RHOC, RNASEL, RNF141, RPL13P5, SEMA3G, SLC27A5, SOAT1, SPA17, SPTLC3, STAG3L4, STX5, TAF13, TBC1D17,
TCEA2, TEP1, TFAP4, THBS3, THRAP3, TOM1, TPRA1, TPST2, TRIM26, TWSG1, VPS54, YIPF4, ZMAT5, ZNF226, ZNF32, ZNF37BP, ZNF665, ZNF675, ZNF768, ZNF83, ZSCAN16
